BRD-K93060291_TL_HRAS24 BRD-K93060291_VCAP_6.0_h_10.0_um
Homo sapiens, Harmonizome dataset LINCS L1000 CMAP Signatures of Differentially Expressed Genes for Small Molecules

Set type: small molecule perturbation
Association: gene-small molecule associations by differential expression of gene following small molecule perturbation
Measurement: gene expression by L1000 assay

Increased expression (113):
- INSIG1 (insulin induced gene 1)
- SLC25A36 (solute carrier family 25 member 36)
- FADS1 (fatty acid desaturase 1)
- CCNL1 (cyclin L1)
- ADM (adrenomedullin)
- HSPA4L (heat shock protein family A (Hsp70) member 4 like)
- CRISPLD2 (cysteine rich secretory protein LCCL domain containing 2)
- TGFBR3 (transforming growth factor beta receptor 3)
- SETD5 (SET domain containing 5)
- ZFP36 (ZFP36 zinc finger CCCH-type)
- MAP4 (microtubule associated protein 4)
- IDI1 (isopentenyl-diphosphate delta isomerase 1)
- CXCL8 (C-X-C motif chemokine ligand 8)
- ABHD4 (abhydrolase domain containing 4, N-acyl phospholipase B)
- JUND (JunD proto-oncogene, AP-1 transcription factor subunit)
- TNFAIP3 (TNF alpha induced protein 3)
- MAPT (microtubule associated protein tau)
- LSS (lanosterol synthase)
- JUN (Jun proto-oncogene, AP-1 transcription factor subunit)
- HSPH1 (heat shock protein family H (Hsp110) member 1)
- FDPS (farnesyl diphosphate synthase)
- HMOX1 (heme oxygenase 1)
- HMGCR (3-hydroxy-3-methylglutaryl-CoA reductase)
- PER1 (period circadian regulator 1)
- BNIP3 (BCL2 interacting protein 3)
- PPP1R15A (protein phosphatase 1 regulatory subunit 15A)
- SCD (stearoyl-CoA desaturase)
- MSMO1 (methylsterol monooxygenase 1)
- JMJD6 (jumonji domain containing 6, arginine demethylase and lysine hydroxylase)
- HK2 (hexokinase 2)
- CHST11 (carbohydrate sulfotransferase 11)
- SLC35F2 (solute carrier family 35 member F2)
- PLAU (plasminogen activator, urokinase)
- MTA1 (metastasis associated 1)
- BTG2 (BTG anti-proliferation factor 2)
- DUSP2 (dual specificity phosphatase 2)
- SLC2A3 (solute carrier family 2 member 3)
- NR4A1 (nuclear receptor subfamily 4 group A member 1)
- BASP1 (brain abundant membrane attached signal protein 1)
- ENO2 (enolase 2)
- LAMA3 (laminin subunit alpha 3)
- LDLR (low density lipoprotein receptor)
- HNRNPD (heterogeneous nuclear ribonucleoprotein D)
- FOSL2 (FOS like 2, AP-1 transcription factor subunit)
- KLF4 (KLF transcription factor 4)
- DDIT4 (DNA damage inducible transcript 4)
- SERPING1 (serpin family G member 1)
- SIK1 (salt inducible kinase 1)
- ALDOA (aldolase, fructose-bisphosphate A)
- OGT (O-linked N-acetylglucosamine (GlcNAc) transferase)
- ATF3 (activating transcription factor 3)
- NPC1 (NPC intracellular cholesterol transporter 1)
- LPIN1 (lipin 1)
- NEAT1 (nuclear paraspeckle assembly transcript 1)
- DHCR7 (7-dehydrocholesterol reductase)
- SLC5A3 (solute carrier family 5 member 3)
- BAG3 (BAG cochaperone 3)
- FOSB (FosB proto-oncogene, AP-1 transcription factor subunit)
- KDM4B (lysine demethylase 4B)
- DNAJB1 (DnaJ heat shock protein family (Hsp40) member B1)
- FADS2 (fatty acid desaturase 2)
- VGLL4 (vestigial like family member 4)
- HEXIM1 (HEXIM P-TEFb complex subunit 1)
- LOC399491
- SLC7A11 (solute carrier family 7 member 11)
- SLC2A1 (solute carrier family 2 member 1)
- RSRC2 (arginine and serine rich coiled-coil 2)
- HNRNPA1 (heterogeneous nuclear ribonucleoprotein A1)
- HSPA1A (heat shock protein family A (Hsp70) member 1A)
- KLF2 (KLF transcription factor 2)
- CLPX (caseinolytic mitochondrial matrix peptidase chaperone subunit X)
- MCL1 (MCL1 apoptosis regulator, BCL2 family member)
- JUNB (JunB proto-oncogene, AP-1 transcription factor subunit)
- DUSP8 (dual specificity phosphatase 8)
- CEMIP2 (cell migration inducing hyaluronidase 2)
- RELB (RELB proto-oncogene, NF-kB subunit)
- DUSP1 (dual specificity phosphatase 1)
- PFKFB3 (6-phosphofructo-2-kinase/fructose-2,6-biphosphatase 3)
- FOXO3 (forkhead box O3)
- MACF1 (microtubule actin crosslinking factor 1)
- STC2 (stanniocalcin 2)
- IL32 (interleukin 32)
- FDFT1 (farnesyl-diphosphate farnesyltransferase 1)
- SQLE (squalene epoxidase)
- DUSP3 (dual specificity phosphatase 3)
- TSC22D2 (TSC22 domain family member 2)
- ATF4 (activating transcription factor 4)
- BCL3 (BCL3 transcription coactivator)
- RBM25 (RNA binding motif protein 25)
- KLF6 (KLF transcription factor 6)
- SLC2A5 (solute carrier family 2 member 5)
- MXI1 (MAX interactor 1, dimerization protein)
- PKD1P1 (polycystin 1, transient receptor potential channel interacting pseudogene 1)
- AKAP8L (A-kinase anchoring protein 8 like)
- WSB1 (WD repeat and SOCS box containing 1)
- ALDOC (aldolase, fructose-bisphosphate C)
- TICAM1 (TIR domain containing adaptor molecule 1)
- DUSP5 (dual specificity phosphatase 5)
- GADD45B (growth arrest and DNA damage inducible beta)
- CDKN1A (cyclin dependent kinase inhibitor 1A)
- ME1 (malic enzyme 1)
- NUP58 (nucleoporin 58)
- SIAH2 (siah E3 ubiquitin protein ligase 2)
- EBP (EBP cholestenol delta-isomerase)
- HSPA6 (heat shock protein family A (Hsp70) member 6)
- GABARAPL1 (GABA type A receptor associated protein like 1)
- BRD2 (bromodomain containing 2)
- RHOB (ras homolog family member B)
- CDKN1C (cyclin dependent kinase inhibitor 1C)
- HMGCS1 (3-hydroxy-3-methylglutaryl-CoA synthase 1)
- 1060P11.3
- SOX4 (SRY-box transcription factor 4)
- MKNK2 (MAPK interacting serine/threonine kinase 2)

Decreased expression (52):
- AMIGO2 (adhesion molecule with Ig like domain 2)
- ANXA1 (annexin A1)
- APOD (apolipoprotein D)
- ARL4C (ARF like GTPase 4C)
- ARMCX2 (armadillo repeat containing X-linked 2)
- BHLHE41 (basic helix-loop-helix family member e41)
- CBR3 (carbonyl reductase 3)
- CCL20 (C-C motif chemokine ligand 20)
- CD1E (CD1e molecule)
- CD36 (CD36 molecule (CD36 blood group))
- CDKN2C (cyclin dependent kinase inhibitor 2C)
- CFB (complement factor B)
- CP (ceruloplasmin)
- CPE (carboxypeptidase E)
- DAB2 (DAB adaptor protein 2)
- DKK1 (dickkopf Wnt signaling pathway inhibitor 1)
- FST (follistatin)
- GABRP (gamma-aminobutyric acid type A receptor subunit pi)
- GIMAP6 (GTPase, IMAP family member 6)
- GNG11 (G protein subunit gamma 11)
- GUCY1A1 (guanylate cyclase 1 soluble subunit alpha 1)
- HES1 (hes family bHLH transcription factor 1)
- KCTD12 (potassium channel tetramerization domain containing 12)
- KRT18 (keratin 18)
- LCN2 (lipocalin 2)
- LGALS1 (galectin 1)
- LGALS3 (galectin 3)
- LPAR6 (lysophosphatidic acid receptor 6)
- LYZ (lysozyme)
- MAOB (monoamine oxidase B)
- MGP (matrix Gla protein)
- MMP7 (matrix metallopeptidase 7)
- MYC (MYC proto-oncogene, bHLH transcription factor)
- NPTX2 (neuronal pentraxin 2)
- NRP1 (neuropilin 1)
- PAPSS2 (3'-phosphoadenosine 5'-phosphosulfate synthase 2)
- PEG10 (paternally expressed 10)
- PLEKHF2 (pleckstrin homology and FYVE domain containing 2)
- PPP1R3C (protein phosphatase 1 regulatory subunit 3C)
- PTN (pleiotrophin)
- RAMP1 (receptor activity modifying protein 1)
- RHOBTB3 (Rho related BTB domain containing 3)
- RIN2 (Ras and Rab interactor 2)
- S100A11 (S100 calcium binding protein A11)
- S100A6 (S100 calcium binding protein A6)
- S100A8 (S100 calcium binding protein A8)
- SDC2 (syndecan 2)
- STEAP1 (STEAP family member 1)
- TFPI2 (tissue factor pathway inhibitor 2)
- TSPAN12 (tetraspanin 12)
- TYROBP (transmembrane immune signaling adaptor TYROBP)
- WWTR1 (WW domain containing transcription regulator 1)
